Organism: Homo sapiens
Source: Enrichr library L1000 Kinase and GPCR Perturbations
Set type: genes differentially expressed after knockdown, knockout, mutation or overexpression of the named gene
Resource: https://clue.io/

Up-regulated or higher (300):
AANAT ABHD6 ABO ACKR1 ACKR5 ACOT7 ADGRB3 ADGRL1 ADRA1B AGRP AMBN AMBRA1 ANP32B ARHGAP24 ARHGAP35 ATG5 ATN1 AVPR1A B3GALT5 BAK1 BBOX1 BCL2L2 BCR BMAL2 BRD7
BTBD7 BTF3P11 BTN2A1 BTRC C11orf16 CABP5 CACNA1E CACNA2D1 CADM3 CANT1 CAPN5 CBLB CBLN1 CC2D1A CD2 CD68 CDC40 CDH19 CDH3 CDK14 CEACAM8 CENPT CFAP43 CFI CHAT
CIITA CMKLR2 CNKSR1 COLEC12 CPVL CSF2RA CTLA4 DEF6 DGKA DGKE DHODH DIAPH2-AS1 DLX2 DOCK5 DOCK9 DPH2 DPYS EBF2 EEF1E1 EIF1AX EIPR1 ELAC1 EMILIN2 ENTPD5 ERN1
ESRP2 ETS1 EYA3 FAM120C FAM153A FAM204A FAM76A FASTKD4 FBLN2 FETUB FGD1 FMR1 FRS3 FSHR FUT3 FYCO1 G6PC1 GAD2 GAP43 GFER GFOD1 GLI2 GLP1R GLRA1 GNA13
GNAO1 GNGT1 GOLGA1 GOT1 GPR37 GRM1 GSTA3 GSTZ1 H1-5 H2AC16 HADHA HCRTR1 HDAC4 HEMK2 HFE HIPK3 HLA-DRB4 HLA-DRB6 HNRNPH3 HOXA7 HOXB5 HOXB8 HOXB9 HPSE HRG
HSD17B1 HSPG2 HUWE1 IBTK IL16 IL21 IL37 ILRUN INSIG1 IPO8 IQSEC3 IRF2BP1 IST1 KATNIP KCNIP1 KCNIP2 KCNK5 KERA KIAA1549L KIF3B KIF5C KNOP1 L2HGDH LAMA1 LAMB4
LCE2B LCK LEP LINC01558 LIPE LMF2 LZTS3 MAGEA8 MAP1A MATN1 MDH1 MED8 MINK1 MMACHC MMP20 MOK MPHOSPH6 MRPL35 MRPS10 MRPS18C MSH2 MTFR1 MTSS2 MYEF2 NCK1
NCSTN NDOR1 NDUFAB1 NELFE NEMF NEUROD1 NIPAL2 OCLM ONECUT1 OPLAH P2RX2 PASK PBOV1 PCDH17 PCDHA5 PCDHGB6 PDC PDE1B PDE2A PHYHIP PITX2 PNMA2 PNPLA3 POLH POLR1C
POU3F4 PPIAL4A PPP2R2B PRB3 PRIM2 PRKN PRMT2IP PRMT8 PRPF4 PSME3IP1 PTPN12 QRSL1 QSER1 R3HCC1L RAB3GAP2 RABEPK RABGGTB RALYL RASGRF1 RBBP9 RGS7 RIT2 RNF40 RNLS RPL22
RPL5 RPL7 RXRB S1PR1 SCN10A SCN11A SCN3A SCUBE3 SDHB SDHC SERPINA3 SETD2 SLC20A2 SLC25A28 SLC25A38 SLC29A2 SLCO1B1 SMAD5-AS1 SMG7-AS1 SMPD3 SNRNP70 SPACA1 SPN SRPRA SSRP1
STAM2 STOM STRN SUB1 SUMO1 SV2C TACR1 TAGLN2 TAP2 TBC1D2B TBX10 TECR TEF TFPT THAP11 THAP7 TLR4 TLX3 TMOD2 TMPRSS2 TNFRSF9 TNPO3 TNS4 TOP3A TPM4
TRAV8-3 TRBV10-2 TRMT1 TSC22D3 TUB TXLNA ULBP1 VDAC1 VGLL1 VNN1 VPS11 VPS45 WARS2 WASL WDR59 WDR74 WDTC1 ZC3H15 ZFPL1 ZNF407 ZNF440 ZNF460 ZNF550 ZNF613 ZSCAN5A

Down-regulated or lower (300):
RPL13 REEP2 IPO5 RHOBTB2 POLR2J HGC6.3 PPP1R2C EXO1 MCPH1 ZBTB43 MARF1 KCNA4 JPT2 PRRG2 CBX5 NCOA2 RPS13 IFNAR2 PIAS1 RELB NT5C LSM14B VAT1 CEP135 PDE6G
SOX4 RINT1 RPF1 ASIC4 NOP14-AS1 ADAM19 PEAK1 N4BP3 PANX1 SPRING1 FBXO5 BACE2 CCDC87 PHGDH SLC35F6 RPS4X CLBA1 COA1 HSPA8 ZNF281 GAPDH ANKMY2 TPT1 SH2D1A CD6
EIF3F PCDHA10 PIK3CG PPP1R12A PBRM1 CPLX2 DIAPH1 OR1G1 DTL RAB15 TEC RPLP0 SOX30 GNAI2 H4C8 MCC PRR3 KRT35 DPY19L4 ZNF205-AS1 CYP2R1 CHRNA1 PCBD1 PANK4 KDM5A
EFCC1 IHH ELF1 GRIN2D RTF1 ZNF14 KRT83 ASTE1 MLX LINC00328 SFMBT1 SSR2 RPL34 RPL37 NCKAP1 RPS10 ASTN1 CD3E CXCR3 CD5 OR2S2 MNAT1 RPL9 APOH USP22
CCR10 RP2 IER3 ITGB3 RPL19 SAA3P ELP1 IVNS1ABP ZNF428 SNTA1 FOXN3-AS2 AMOT INPP5K RAMP3 CEP76 RPS19 RECQL5 NEIL1 TSC22D4 SAXO6 OR7E19P FAM110D UCP3 TRAPPC6A ARSA
TRIM66 RPS6 SH3BGR HAB1 C14orf93 GPR173 SPANXC IL22 MR1 SLC22A14 GPR132 CTRL SNAI1 KIF2A PRPF8 HMHB1 SCT HDC EFNA2 LCT FASTKD2 TACC1 DEFB126 PRKACG MVB12B
HSD17B11 H3C6 SEC31A NPY5R ADAM30 NSUN6 TMF1 FAF2 CBL DUSP13B SEPTIN8 PRMT2 GPR157 RASGRP2 RPS18 INSL3 STK25 SHC3 MAPK4 USP27X RASA3 OR5I1 POU6F1 GTF2H1 PEF1
IGLV2-23 ZNF35 TBX4 N4BP1 CRYGC PCDHA3 RPL41 KRTAP5-9 RPL24 TTPAL CRYBA2 PKM SENP2 RPIA PNLIP NSFL1C NPTXR JAK3 SVEP1 TRPV5 ZFY GRIA4 ROS1 PIK3R3 CROT
GTSE1 ABCC10 PPP3R1 TRIM68 ZKSCAN1 ZHX3 DNM1 RPL13P5 SEPTIN9 PRR7 SLA CHERP PTBP1 CNTLN LOC400084 RAB11FIP1 GNAS PDE6B CNOT9 IGHG1 S100G MEPE SMCP ARHGAP15 KIAA0319L
HEXB PYHIN1 CT62 APBA2 ZNF75D H2BC8 MSC ZNF814 JMJD6 ACOX3 DYNC1LI1 BAZ2A SLC5A4 TCF3 MEX3D BPTF SEC23B UNKL ASAP1-IT1 USP11 TUG1 PDS5B S100A10 RNH1 RBMXL2
PLP2 NET1 LTA ZFP64 PIAS3 LARP4B MAFK AMHR2 SLC1A4 PAQR4 SOHLH2 RPLP2 GDF11 RPL27 SPRED2 BUB3 CLCN7 TPPP SERTAD2 RPS3A RPLP1 SIRT3 RPL23A SCLY NECAP2
RPL7A CREBZF TRIL PTPRS LOC399904 TGFBRAP1 VPS26C SNHG20 PHF20L1 LOC729164 ADH5 RORB RLF PCIF1 FBLN5 CINP GMEB1 TRBC2 CLN5 SLC35B1 UBXN7 TNIK GMCL1 POMZP3 RLBP1

Gene list: FZD3 knockdown 96h HT29
